miconazole
Homo sapiens, DSigDB

Evidence: expression signature from Connectivity Map microarrays

Down in HL60 cells (6):
RGS1, CCL3L3, BNIP3, PLIN2, CCL3, CCL3L1

Up in MCF7 cells (37):
- AKIP1 (A-kinase interacting protein 1)
- ATF3 (activating transcription factor 3)
- BHLHE40 (basic helix-loop-helix family member e40)
- CHAC1 (ChaC glutathione specific gamma-glutamylcyclotransferase 1)
- DDIT3 (DNA damage inducible transcript 3)
- DDIT4 (DNA damage inducible transcript 4)
- DNAJB9 (DnaJ heat shock protein family (Hsp40) member B9)
- DUSP1 (dual specificity phosphatase 1)
- EGR1 (early growth response 1)
- FOS (Fos proto-oncogene, AP-1 transcription factor subunit)
- GDF15 (growth differentiation factor 15)
- H2AC7 (H2A clustered histone 7)
- H3C1 (H3 clustered histone 1)
- H3C10 (H3 clustered histone 10)
- H3C11 (H3 clustered histone 11)
- H3C12 (H3 clustered histone 12)
- H3C2 (H3 clustered histone 2)
- H3C3 (H3 clustered histone 3)
- H3C4 (H3 clustered histone 4)
- H3C6 (H3 clustered histone 6)
- H3C7 (H3 clustered histone 7)
- H3C8 (H3 clustered histone 8)
- IER2 (immediate early response 2)
- IFIT1 (interferon induced protein with tetratricopeptide repeats 1)
- IRF1 (interferon regulatory factor 1)
- ISG20 (interferon stimulated exonuclease gene 20)
- JUN (Jun proto-oncogene, AP-1 transcription factor subunit)
- KLF6 (KLF transcription factor 6)
- MAFF (MAF bZIP transcription factor F)
- NR4A1 (nuclear receptor subfamily 4 group A member 1)
- NR4A3 (nuclear receptor subfamily 4 group A member 3)
- NUAK2 (NUAK family kinase 2)
- OASL (2'-5'-oligoadenylate synthetase like)
- PMAIP1 (phorbol-12-myristate-13-acetate-induced protein 1)
- SLC7A11 (solute carrier family 7 member 11)
- TNFAIP3 (TNF alpha induced protein 3)
- VEGFA (vascular endothelial growth factor A)

Up in PC3 cells (16):
IFIT2 DNAJB9 PTGS2 SAT1 ATF3 HSPA5 OASL CD55 ZNF165 PIP5K1A HERPUD1 PMAIP1 DDIT4 TRIB3 CXCL2 IL6
